Organism: Homo sapiens
Source: Harmonizome dataset LINCS L1000 CMAP Signatures of Differentially Expressed Genes for Small Molecules
Set type: small molecule perturbation
Association: gene-small molecule associations by differential expression of gene following small molecule perturbation
Measurement: gene expression by L1000 assay

Increased expression (61):
- ADIRF (adipogenesis regulatory factor)
- ANK3 (ankyrin 3)
- ANXA10 (annexin A10)
- BNIP3L (BCL2 interacting protein 3 like)
- BTG1 (BTG anti-proliferation factor 1)
- CBLB (Cbl proto-oncogene B)
- CBR3 (carbonyl reductase 3)
- CCNG2 (cyclin G2)
- CDKN1B (cyclin dependent kinase inhibitor 1B)
- CHRDL1 (chordin like 1)
- CIRBP (cold inducible RNA binding protein)
- CITED2 (Cbp/p300 interacting transactivator with ED-rich tail 2)
- CLC (Charcot-Leyden crystal galectin)
- CXCL12 (C-X-C motif chemokine ligand 12)
- DDX3Y (DEAD-box helicase 3 Y-linked)
- DSP (desmoplakin)
- EFEMP1 (EGF-like fibulin extracellular matrix protein 1)
- EGFR (epidermal growth factor receptor)
- EZR (ezrin)
- FOLR1 (folate receptor alpha)
- GNG11 (G protein subunit gamma 11)
- GPX3 (glutathione peroxidase 3)
- HBP1 (HMG-box transcription factor 1)
- HERPUD1 (homocysteine inducible ER protein with ubiquitin like domain 1)
- HMGB2 (high mobility group box 2)
- HMOX1 (heme oxygenase 1)
- HNMT (histamine N-methyltransferase)
- HOXC6 (homeobox C6)
- IGF1R (insulin like growth factor 1 receptor)
- IGHM (immunoglobulin heavy constant mu)
- IRS2 (insulin receptor substrate 2)
- KIF14 (kinesin family member 14)
- KLF4 (KLF transcription factor 4)
- KLF6 (KLF transcription factor 6)
- KLHL21 (kelch like family member 21)
- MAFB (MAF bZIP transcription factor B)
- MARCKS (myristoylated alanine rich protein kinase C substrate)
- MGLL (monoglyceride lipase)
- MT1M (metallothionein 1M)
- NR3C1 (nuclear receptor subfamily 3 group C member 1)
- NUPR1 (nuclear protein 1, transcriptional regulator)
- PAPSS2 (3'-phosphoadenosine 5'-phosphosulfate synthase 2)
- PENK (proenkephalin)
- PROM1 (prominin 1)
- RBP4 (retinol binding protein 4)
- RGS1 (regulator of G protein signaling 1)
- RGS2 (regulator of G protein signaling 2)
- RIOK3 (RIO kinase 3)
- SKAP2 (src kinase associated phosphoprotein 2)
- SLC35F2 (solute carrier family 35 member F2)
- SMARCA2 (SWI/SNF related BAF chromatin remodeling complex subunit ATPase 2)
- SNX11 (sorting nexin 11)
- SOD2 (superoxide dismutase 2)
- STX1A (syntaxin 1A)
- SYNE2 (spectrin repeat containing nuclear envelope protein 2)
- TFPI (tissue factor pathway inhibitor)
- TGFBR3 (transforming growth factor beta receptor 3)
- TSC22D3 (TSC22 domain family member 3)
- TUSC3 (tumor suppressor candidate 3)
- TXNIP (thioredoxin interacting protein)
- VNN1 (vanin 1)

Decreased expression (46):
- WDR3 (WD repeat domain 3)
- DHRS2 (dehydrogenase/reductase 2)
- G3BP1 (G3BP stress granule assembly factor 1)
- BAG2 (BAG cochaperone 2)
- PCP4 (Purkinje cell protein 4)
- PHLDA1 (pleckstrin homology like domain family A member 1)
- EREG (epiregulin)
- FASTKD5 (FASTK mitochondrial RNA regulator 5)
- FADS1 (fatty acid desaturase 1)
- MAT2A (methionine adenosyltransferase 2A)
- IL1B (interleukin 1 beta)
- HSPA1A (heat shock protein family A (Hsp70) member 1A)
- KRT18 (keratin 18)
- SPAG4 (sperm associated antigen 4)
- VSNL1 (visinin like 1)
- HMGCS1 (3-hydroxy-3-methylglutaryl-CoA synthase 1)
- S100A8 (S100 calcium binding protein A8)
- CNN3 (calponin 3)
- GRIA2 (glutamate ionotropic receptor AMPA type subunit 2)
- CDC25A (cell division cycle 25A)
- CHORDC1 (cysteine and histidine rich domain containing 1)
- NOP2 (NOP2 nucleolar protein)
- EGR2 (early growth response 2)
- TARS1 (threonyl-tRNA synthetase 1)
- LRRN3 (leucine rich repeat neuronal 3)
- EGR1 (early growth response 1)
- CADM1 (cell adhesion molecule 1)
- ADO (2-aminoethanethiol dioxygenase)
- WFDC2 (WAP four-disulfide core domain 2)
- HBB (hemoglobin subunit beta)
- JMJD6 (jumonji domain containing 6, arginine demethylase and lysine hydroxylase)
- HOPX (HOP homeobox)
- GUCY1A1 (guanylate cyclase 1 soluble subunit alpha 1)
- PDLIM5 (PDZ and LIM domain 5)
- LAPTM4B (lysosomal protein transmembrane 4 beta)
- CCL20 (C-C motif chemokine ligand 20)
- SNAP25 (synaptosome associated protein 25)
- 1060P11.3
- PRAME (PRAME nuclear receptor transcriptional regulator)
- GABBR2 (gamma-aminobutyric acid type B receptor subunit 2)
- FABP6 (fatty acid binding protein 6)
- RRS1 (regulator of ribosome synthesis 1)
- LGALS3BP (galectin 3 binding protein)
- ESR1 (estrogen receptor 1)
- NETO2 (neuropilin and tolloid like 2)
- MAGEA4 (MAGE family member A4)

Gene list: BRD-A45498368_WYE-125132_MCF10A_3_h_10_um
